Set: AC-44-UR36_0.01uM
Species: Homo sapiens
Database: Harmonizome dataset NIBR DRUG-seq U2OS MoA Box Gene Expression Profiles
Description: Dose=0.01uM, N-(4-Chlorophenyl)-2-[(pyridin-4-ylmethyl)amino]benzamide, Angiogenesis Inhibitors;KIT (C-KIT) Inhibitors;VEGFR-2 (FLK-1/KDR) Inhibitors;VEGFR-1 (Flt-1) Inhibitors targeting FLT1, KDR, KIT (Novartis, 9797919)
Link: https://pubchem.ncbi.nlm.nih.gov/compound/9797919
Set type: drug perturbation
Association: gene-drug perturbation associations by differential expression of gene following drug perturbation
Measurement: gene expression by RNA-seq

Increased expression (242):
BOP1, KRT17, COX8A, RPS5, NDUFB10, RPL37A, RPL28, COX6B1, TPM2, HSPB1, NDUFA9, LMNA, RPL18A, RPL18, SNRPB, TIMM17B, TUFM, RPS15, NDUFB7, ATOX1, EIF5AL1, EIF6, MICOS13, CCT7, TNNT1,
GADD45GIP1, ROMO1, VPS28, RPS18, UBB, GAPDH, GNG5, GAMT, CST3, KEAP1, PTGES2, RABAC1, CCNI, TBCB, TIMM8B, RPL41, PHPT1, EIF3G, SNRPD2, RPS11, GSDMD, C19orf33, PIH1D1, CNPY3, S100A2,
LOC112694756, TIMP1, GPC1, LGALS1, LSR, HSPBP1, HMGA1, FAAP20, SCAND1, ARL2, THOC6, IMPDH2, MVP, UQCC3, AP2S1, GPS2, TAGLN, MAP7D1, EEF1A2, HSD17B10, SEC61A1, RPLP2, FADS2, ELOB, MZT2B,
CUEDC2, SEM1, UBXN1, NDUFA11, TECR, SCYL1, PAFAH1B3, PPP4C, NAA10, PPDPF, SELENON, RPL8, PRPF8, TMEM109, MFAP2, CHPF, HDGF, LAMTOR4, MYL6, PYCR1, DPM3, NDUFA3, RPP21, NSDHL, MVD,
POLR2F, RUVBL1, CENPB, ASPSCR1, C1D, DAD1, CSRP1, UBA1, ABHD14A-ACY1, SSNA1, CD81, MRPL14, GPS1, IPO4, CENPM, FDXR, CLU, POLR2I, MYDGF, ATP5F1D, FIBP, DDRGK1, SIGMAR1, BLVRB, ASL,
TMEM160, RHOG, LSM7, YDJC, NDUFA13, PCSK1N, MPG, RUVBL2, C19orf81, SNRNP70, UNC13D, PCOLCE, OST4, METTL26, CD151, PSMC3, S100A9, FUOM, DNLZ, CTU2, MED16, MAP2K2, RPS19, TMEM238, PLOD1,
PLEC, CD59, C12orf57, MRPL13, MFSD2B, HCFC1R1, YIF1A, MSRB1, PLXNB2, DDOST, SLC39A3, NDUFS7, FUS, SLC52A2, FAM110A, CLPP, ECI1, TRAF7, ZDHHC8, SNX8, TMED1, MDFI, NDUFS8, AP2M1, GUK1,
ISG15, RASA4B, NAA38, RPL38, EHBP1L1, MRPL54, FAM50A, TOMM40, TMEM205, NT5DC2, PITPNM1, PHGDH, RANGAP1, MRPS34, DDX56, FKBP4, PELP1, ABHD14B, MYL9, SYT5, FIS1, S100A6, STARD10, TRMT112, P3H1,
TUBB, DGCR6L, WDR46, MSLN, DDAH2, SRMS, CD320, CORO1B, KRT8, CDT1, OGFR, KRT81, SERPINA6, PRDX2, OAZ1, TIMM13, TMEM9, MPDU1, PAF1, LAGE3, MZT2A, DAPK3, PTOV1, REEP2, NAGLU,
FKBP2, MRC2, TSPO, CTSD, PTRHD1, TLE5, POP7, POLDIP3, DPP7, WBP1, NDUFA2, ERGIC3, RPS28, MDK, TEDC1, PIKFYVE, GALK1

Decreased expression (461):
TPT1, RPL23, PCLO, ZNF664, RAN, PURB, TYMS, EIF4G2, TARDBP, GTF3A, SELENOS, KANSL2, RPL5, PGK1, MORF4L1, SLTM, RNASEH1, CTNNAL1, MIMS1, LDHA, CLOCK, RPS8, TRIAP1, RPS4X, RPL4,
FYTTD1, RPL12, SLC39A14, BIRC5, UBA2, TYW3, TXNDC9, WNK1, PXMP2, SFPQ, SLBP, LRRC37B, BICD2, C11orf58, NUP214, MAGEA1, NCOR1, MTHFD2, SCHIP1, EID1, UBE2E3, EFR3A, ALG2, ADAMTS12, MTMR12,
EEF1A1, SLC25A21, SRSF3, ERH, UHRF1, DHRS2, CCDC50, ARPC2, COA4, RHOA, PPP1CC, RPS6, USP24, G3BP2, CTSV, GHITM, PKP4, BNIP2, KNSTRN, PAAF1, CALM2, SEPTIN2, NCOA6, PPP4R3A, BEND7,
EIF1, RRM2, RAD51D, PABPC4, CTNNA1, RPS13, GNAS, SETX, EXT1, ARL6IP1, BUB3, NFKBIA, LRP12, RRM2B, SNX2, CAV1, NCOA4, NDUFAF6, CLPTM1L, PRPSAP2, FANCI, YWHAQ, BAG2, VAMP7, SEPTIN11,
SYCP2, IER5, RNASE1, RHOBTB3, PBX3, ARPP19, TMEM65, DNAJB6, SRSF9, CALU, CAPZA1, YBX3, NBPF15, WDR41, ISCA2, RAB5IF, MAGEF1, COQ2, RCAN2, CCT6A, LIN7C, ASDURF, ZWINT, FSTL1, ZC3H15,
CASK, TRIM32, AFTPH, DUSP3, YIPF6, NUDT11, SMIM3, SPARC, RNASE7, GLCE, FKBP1A, RPS3A, PRAME, VMP1, CDK2AP1, FOXJ2, POM121C, HINT1, SMG1, BROX, GJD3, FTH1, NCBP2, TFRC, TMEM230,
CNIH1, ZBTB5, ENOPH1, BRK1, HMGB2, THAP12, MAPK1, CDKN2D, USP46, COQ10B, CDCA8, POLE3, COX7A2L, PRDX3, ACTL6A, BRD1, ERBIN, COMMD7, IPO11, IFT20, TUSC3, TMSB15C, ANXA5, SUGT1, TUT4,
TPM1, CNN3, GBA2, SLC30A9, PRCP, PNMA2, MPC2, BCCIP, CIAO2A, DR1, PEBP1, PGRMC1, MAPRE2, SMARCA5, ZNF250, TSPYL1, TIMM23, BUB1, SPTLC1, HNRNPF, FZD6, CEP55, STAU1, WDFY1, GTF2F2,
DHX15, OLA1, CCDC6, COTL1, CD46, CHCHD2, MRFAP1, CLNS1A, THAP5, CITED2, GLO1, CCDC14, KIF13A, HDAC2, HNRNPA1, PHACTR4, ATP5PB, KRT10, TMEM14A, EPC2, SEC31A, VTI1B, GRSF1, ULK1, CCDC90B,
EIF3M, UBAC1, OXCT1, FDFT1, PLAC8, TRMT5, TPD52, COPZ1, EMP1, BLOC1S6, MRPL42, EIF1B, PANK3, DHX57, AK4, DKK3, PPP2CB, SET, PIK3C2A, SRSF2, TMEM123, ADNP, UXT, TMPRSS4, CERS6,
RPS23, ATP6V1G1, SNX5, PAFAH1B1, SRFBP1, LSM5, STK16, RPL6, TBPL1, RPS12, JPT1, BCL10, LDHB, SARAF, VOPP1, CBFB, IGSF3, YME1L1, PIGC, CPA4, PITPNB, RPL17-C18orf32, NIP7, PPIF, HACD3,
POC1A, PKN2, UHMK1, ABHD10, SFR1, SMCHD1, EEF1E1, WAPL, CNOT7, PLSCR3, ZNF410, NUP42, NDUFAB1, IPO7, CUL3, TFG, C6orf120, HSPE1, FGD1, SLC19A1, NDC1, DEK, PHF13, RPS27A, HNRNPDL,
TBC1D2B, RTRAF, OGFRL1, MZT1, NACA, NPC2, SMC5, JAZF1, SNX7, ARHGAP29, NEFL, MYO1B, TMEM97, ABAT, NEMP1, ITFG1, ZNF260, KTN1, ZNRF2, PNN, RPS20, BCL7B, STMN1, ATAT1, YTHDF1,
PRKRA, MSANTD3, B2M, CEP57, CCDC34, DDX23, TMED10, PSMD9, PCLAF, SLC7A8, OSTC, DIAPH3, BEST1, RCN1, RAD21, LMO7, NASP, CCZ1B, MELK, TAF7, USP38, DBI, ELAVL1, REST, SLC7A6,
DLC1, CNBP, PPIP5K2, SAAL1, IFT38, DNAJC3, CNOT6, JPT2, HNRNPR, RPL3, EIF4A2, RAD23B, CEP70, PPP2R5C, PFN2, WDR73, RXYLT1, CAP1, GLRX5, EPM2AIP1, ABCE1, NDUFB2, TRIP12, UBE2Q2, EI24,
VAMP8, RAI14, PPP4R3B, MED20, RBM17, RPL27A, TRIT1, YAP1, RNF7, GSDME, ARHGAP11A, CDK8, EPB41L3, LPAR4, NUDCD2, ARL6IP5, RNF34, BANF1, CEP250, POLR2C, MFF, ADO, DNAH10, PFDN1, WWC1,
AKAP9, HNRNPC, CD164, AREL1, ANXA7, MAP1B, LIN52, TMED9, PPARG, CHML, MSMO1, YBX1, NECAP2, FECH, COG5, CHAF1B, ZNF346, CREM, ZNHIT6, CCNA2, VDAC1, PPIA, ALG5, GTF2E2, KIF20B,
STX16, NDN, SUOX, TAF9, SFT2D1, SEC22A, PANK4, EIF5, WASHC5, MAPKAPK5, GPN1, SYNRG, POLR1A, KCNH8, UBA6, RFK, DNAJC21, NIN, BOD1, PPA1, TUBA1A, COMMD3, SHOC1, UBAP1, KATNAL1,
NUDT9, COA6, MAP3K7, PEX11B, AMOTL1, PDZD11, UPF3B, SOAT1, HYLS1, DUT, GABRA5
